# BRD-K20514654_-666_A375_6.0_h_10.0_um

Organism: Homo sapiens
Source: Harmonizome dataset LINCS L1000 CMAP Signatures of Differentially Expressed Genes for Small Molecules
Set type: small molecule perturbation
Association: gene-small molecule associations by differential expression of gene following small molecule perturbation
Measurement: gene expression by L1000 assay

Increased expression (27):
SERPINA1, 1060P11.3, ZBTB16, CXCL2, ZFP36, ASNS, CEBPB, NR4A1, IGF1R, ASS1, MYC, H1-0, NGRN, RGCC, SAMD4A, IL6, NFKBIA, CCN2, NR4A2, TACSTD2, XIST, ICAM1, MAFF, GCH1, GADD45A,
GADD45B, ATF3

Decreased expression (4):
SPRR1A, WWTR1, HSPA6, HOXB7
